CRCGN015_HEPG2_48H:F12
Homo sapiens, Harmonizome dataset Carcinogenome Chemical Perturbation Carcinogenicity Signatures

cyclohexylamine.hcl 11.27 um perturbation at 48 h in HEPG2 (Carcinogenome)

Set type: small molecule perturbation
Association: gene-small molecule perturbation associations by differential expression of gene following small molecule perturbation
Measurement: gene expression by L1000 assay

Increased expression (13):
- PACSIN3 (protein kinase C and casein kinase substrate in neurons 3)
- SNX11 (sorting nexin 11)
- SIRT3 (sirtuin 3)
- GRWD1 (glutamate rich WD repeat containing 1)
- CBX1 (chromobox 1)
- CTR9 (CTR9 component of Paf1/RNA polymerase II complex)
- DEAF1 (DEAF1 transcription factor)
- HSD17B8 (hydroxysteroid 17-beta dehydrogenase 8)
- NECAB3 (N-terminal EF-hand calcium binding protein 3)
- GATB (glutamyl-tRNA amidotransferase subunit B)
- ARFGAP2 (ARF GTPase activating protein 2)
- LSR (lipolysis stimulated lipoprotein receptor)
- RHOG (ras homolog family member G)

Decreased expression (9):
- MAFF (MAF bZIP transcription factor F)
- S100P (S100 calcium binding protein P)
- TM9SF3 (transmembrane 9 superfamily member 3)
- CXADR (CXADR cell adhesion molecule)
- TFRC (transferrin receptor)
- TLE1 (TLE family member 1, transcriptional corepressor)
- IGFBP7 (insulin like growth factor binding protein 7)
- CPSF7 (cleavage and polyadenylation specific factor 7)
- EDEM1 (ER degradation enhancing alpha-mannosidase like protein 1)
